Gene list: Benzothiazyl Disulfide-2600 mg/kg in Corn Oil-Rat-Kidney-1d
Species: Rattus norvegicus
Database: Enrichr library DrugMatrix
Set type: genes differentially expressed in rat or human cells and tissues after a compound
Resource: https://ntp.niehs.nih.gov/drugmatrix/

Up-regulated or higher (314):
G3bp2, Akr7a3, Mapre1, LOC690109, Ltn1, Nr1d2, Uqcrc2, Atp5f1a, Rab5if, Fbl, Sub1, P4hb, Sccpdh, Atp6v1f, Tacr1, Ldhb, Arl2bp, Wsb2, Sephs1, Smndc1, Baat, Gchfr, Uba2, Nherf1, Hrg,
Prlr, Cpne3, Umod, Cnn3, Mrfap1, Vdac3, Tmem9b, Pgcka1, Adora3, Fh, Snrpb, Ipmk, Ivns1abp, Gabarap, Immt, Banf1, Pxmp4, Herpud1, Farsb, Ppfibp1, Pttg1ip, Gbe1, Psat1, Snx5, Hmga2,
Il33, Laptm4b, Cyb5a, Ptprj, Ddx6, Cp, Hnrnpk, Glb1, Ndufa3, Rps20, Ltbp4, Dus1l, Thada, Hmgb1, Gsta2, Trappc5, Src, Ran, Ube2r2, Cdc42, Cxcl16, Tgoln2, Zwint, Per1, Sfrp2,
Purb, Clp1, Cdc50a, Mdh1, Cib1, Sephs2, Ltap1, Qki, Enpep, Bpnt1, Cltc, Hnrnpa1, Foxa3, Tomm20, Klf9, Nme2, Sdhd, Tmed10, Tmbim6, RGD1565889, Acss2, Nat8f3, Gk, Ifit1, Clta,
Cxcl12, Prdx1, Fyttd1, Arhgap27, Cltrn, Selenoh, Nnt, Mettl3, Psenen, Uso1, Popdc2, Atp6v1a, Rai14, Txndc12, Kmo, Bzw1, Rin2, Snrpel1, Plac8, Ephx2, Lyz2, Calb1, Egf, Atp5pb, Chchd4,
Gclm, Memo1, Ak4, Fth1, Bdh2, Hp, Col4a5, Pabir1, Kdelr2, Xylb, Hspa5, Mif, Ak2, Mmp9, Rpsa, Rbp1, Ifrd1, Zfp354a, Sparc, Hpgd, Slc22a1, Mrps7, Ndufb11, Rab11b, Bcas2,
Cfl1, Ddc, Atp6v1h, Mknk1, Aadat, Ctsl, Septin2, Dlat, Wdr12, Nlgn2, Plekhb2, Mgp, Ldha, Slc25a4, Cd74, Psma2, Slc38a3, Psmd2, Slc2a5, Slc6a8, Hif1a, Gpx3, LOC103690178, Dstn, Tmem252,
Nptxr, Tmem183a, RT1-Da, Krcc1, Dgkg, Dnttip2, Mrps5, Cisd1, Mdh2, Fkbp5, Ncbp1, Alb, Palm2akap2, Chpt1, Dpp7, Ces1c, Ccni, Kiaa1191, Fam120a, Canx, Dync1i2, Mrpl43, Tpt1, Glod5, Rad23b,
Snn, Mgat3, Pecr, Mgst1, Ankrd13c, Bri3, Scn4a, Glul, Ctsh, Ciapin1, Secisbp2l, Nifk, Picalm, Ccn2, Stmn1, Spp2, Ndfip1, Ovca2, Atp5f1c, Ghdc, Gal, Rfk, Rps17, Tnc, Cryz,
Acaa2, Rnps1, Pnp, Galnt2, Pfdn2, Pcbp1, Cpd, Vmp1, Cox5a, Eif2s2, Hdac6, Nudt4, Cops9, Rnls, Vps51, Agxt2, Perp, Rida, Plpbp, Acta2, Mrps31, Csde1, Tsc22d3, Dlg1, Atp2b1,
Pdk2, Zfp36, Dnaja2, Usp2, Ca2, Fmo3, Tob2, Gstt3, Atp6ap2, Itprid2, Pgk1, Rbm3, Rdh16, Uqcrh, Arf4, Abcb10, Rab6a, Usp14, Aldh6a1, Eps8, Slc7a7, Wbp2, Vamp2, Tmed2, Mxd4,
Dcn, Slc4a4, Paics, Ndel1, Mrpl28, Sdf2l1, Dusp7, Gatm, Use1, Inhbe, Txnip, Tsc22d1, Ndufs2, Wdr1, Itgb1, Fbxo9, Gclc, C1qbp, Mmp2, Depp1, Psma6, Tdrd7, Creg1, Cth, Tfrc,
Slc25a10, Ndufa10l1, Atp6v0e2, Tsen34, Sult1c2a, Auh, Rtl8a, Hibadh, Ifngr1, Cavin1, Churc1, Cisd2, Acp2, Emc3

Down-regulated or lower (286):
Abhd14b Acaa1b Acadl Acadvl Acy1 Adi1 Ahcy Aif1 Akr1a1 Alas2 Anapc11 Anpep Anxa5 Ap2m1 Apoe Apoo Araf Arhgef18 Aspg Atp5mc1 Atp5mc2 Atp5mc3 Atp5mf Atp5po Atp6v0b
Atp6v1c1 Atrnl1 Babam2 Bend5 Bmal1 Bola1 Bsg Btbd1 C13h1orf115 C18h18orf32 C5h1orf210 Calm3 Ccdc12 Ccdc47 Cd63 Cdhr5 Chd1l Cisd3 Clk4 Cndp1 Cnot10 Cnppd1 Coa5 Col18a1 Comt
Coprs Cops4 Cotl1 Cox14 Cox19 Cox7a2l Cox7b Cr1l Crtap Cryab Csad Ctdsp1 Cx3cl1 Cxxc5 Cyp2e1 Cyp4a8 Dao Dcxr Dhrs1 Dhrs11 Dio1 Dmac1 Dnajc15 Dnpep Dpp4
Dram2 Dusp11 Eef2 Eln Emc10 Eps8l2 Erp29 Esd Ethe1 Exosc7 Ezr Fahd1 Fbxw5 Fmc1 Fn3k Fuom Fxyd2 G0s2 G6pc1 Galnt11 Gars1 Glmp Gnb1 Gng13 Gpr21
Grhpr Gss Gsta3 Gstp1 Haao Hacl1 Hand1 Hao2 Hbs1l Hcfc1r1 Hoga1 Hspa8 Hspe1 Iah1 Ibsp Id3 Igfbp5 Inmt Ints14 Isyna1 Itm2c Kank1 Kgd4 Khk Kifc1
Krt7 Lamp1 Ldhal1 LOC100125365 Lrpap1 Maf1 Manba Map4k3 Mbd3 Mecom Mesd Micos10 Mpc1 Mpnd Mrpl16 Mrpl53 Mrps23 Mrps24 Mrps25 Mrps33 Mrps9 Msrb1 Mtmr6 Ndrg1 Ndufa5
Ndufb10 Ndufb5 Nedd8 Nfe2l2 Nit1 Npc2 Nr2f6 Nrep Nsa2 Odc1 Osgin1 Oxa1l Pbld1 Pccb Pck1 Pdia3 Pdrg1 Pfdn1 Pfdn5 Pgap6 Phb2 Pkig Pkp4 Plbd2 Plcg1
Pmvk Pnrc1 Pnrc2 Prodh2 Prph Psma4 Psma5 Psmb3 Psmb7 Psph Pth2r Pts Pyroxd2 Rab17 Rab29 Rack1 Rarres2 Rbbp6 Rbpms2 Retsat RGD1561181 RGD1564906 Rnf139 Rnf5 Rpl10
Rpl10a Rpl12 Rpl23 Rpl39 Rps11 Rps15 Rps19 Rps6 Rps8 Rufy3 S100a1 Samm50 Sar1b Scoc Sdhb Sec31a Selenbp1 Selenop Serf2 Sert1 Sf3b2 Sft2d1 Skap2 Slc16a1 Slc19a1
Slc22a12 Slc22a2 Slc27a2 Slc31a2 Slc37a4 Slc3a1 Slc45a3 Slc6a18 Slc7a12 Slu7 Smad5 Sox18 Sptbn1 Srrm2 Srsf5 Ssna1 Stat3 Stmp1 Sumo3 Swi5 Tagln2 Taldo1 Tarbp2 Tardbp Tbca
Tcea3 Tcp1 Tff3 Tgm2 Thnsl2 Tln1 Tmem126a Tmem176a Tmem256 Tmem80 Tmlhe Tmpo Tpm4 Trappc1 Trim35 Trir Tsen15 Tspan3 Tst Ttc1 Tubb4b Txn1 Ube2j2 Ubl4a Ubqln4
Ubr4 Unc5a Vps25 Wfdc2 Ypel3 Ywhah Zeb1 Zfp219 Zfp36l1 Zfp36l2 Zfx
